# A-Vietnam-1203-2004(H5N1)_18Hour_21865398_GSE28166

Organism: Homo sapiens
Source: Harmonizome dataset GEO Signatures of Differentially Expressed Genes for Viral Infections
Set type: virus perturbation
Association: gene-virus associations by differential expression of gene following viral infection
Measurement: gene expression by microarray

Increased expression (300):
TMA7, NDUFAF2, BAG3, CXCL3, ZSWIM3, WBP1L, OR7E47P, KIAA0319, RASEF, GADD45B, OR7E156P, RRAGC, SNRPF, HBEGF, PMS2P5, H4C11, IFFO1, CECR7, APOC1, BEX2, MT1E, MRPS11, ZNF688, RSL1D1, SDHAF4,
PMS2P1, ID3, UQCC5, PPP1R18, CDKN2D, HSBP1L1, PCDHGA2, TULP3, WIPI2, SNAI1, POLE4, COPZ2, CCDC122, KHDC1, ARLN, POFUT4, FGF7P6, FUNDC2, CHMP3, MICOS10, RAB33A, CKS1B, MT1G, RYBP, HEXIM1,
FAM120AOS, NDUFA3, NFKB1, CLP1, CCL5, PAPOLA, FKBP14, SNX24, DRC7, TENT5A, PHLDA2, KRT86, CBFB, UQCR11, LINC00467, GCG, ADA, CDH16, AGAP10P, OR7E14P, CD274, JPX, LGALS9C, TBCC, MARVELD2,
PDK4, FAM161A, IDI2-AS1, TNFSF12, KANSL1-AS1, GABPB1-AS1, NENF, TYW3, COX20, TRNAU1AP, EIF3F, PRRT2, RABEPK, ITGB1BP1, PET100, SOWAHC, POLE3, MOSMO, DCLRE1C, ZNF3, MT1H, CDKN1B, UBE2B, IFI27, LOC644656,
FAM90A1, ENO3, AVIL, POM121, ID2, TAF3, ANKRD13A, RRAD, ZNF436-AS1, CIRSR, MRPL52, SAG, NDUFAF8, PMS2P4, MRPS33, PPM1N, RPS15A, SPDYE5, H4C15, LOC729887, LAG3, UBL5, RAC3, IFIT2, MCUB,
DTX2P1-UPK3BP1-PMS2P11, ZNF689, ZNF585B, PGC, C5orf46, NPRL2, PMS2, MT1X, DCP1A, MIR497HG, MYH3, LOC730183, TMSB15B, MZB1, DANCR, MRPL11, GPX4, HCST, LOC157562, TUG1, UBE2D4, PON3, SPRING1, DHX58, MSH4,
FUNDC2P2, ZNF268, CXCL2, MANBA, C1R, ATP5ME, LRTOMT, MT1B, C11orf96, UTP23, MXD1, MRPL23, RPS2, PXMP2, NOL8, PRPH, RPL29P2, MT1L, JMJD1C, OBI1, KRT24, GAL, ZNF780B, CRIP1, NFATC3,
RPL36A, PDZK1IP1, MDH2, SLU7, OR7E24, CD83, YEATS2, LOC286272, DHDH, UBE2Q2P1, WDR37, TNNC2, RNU12, H2BC5, TMEM219, ZNF587, PUS3, IDNK, RPS27L, CHCHD7, MORN4, MT2A, PLPBP, NDUFB3, EDN1,
DSN1, UBA52, HRH1, LOC283788, IFNA8, PTRHD1, ITIH4, KRT27, YRDC, MMD, ESPNL, KRT9, ZNF777, SLC50A1, CDKN1C, CREBRF, ARL13B, SPAG7, CXCL16, KRTDAP, PRSS2, RGS2, TMEM145, LOC100129406, H4C12,
TMEM191A, ZNF473CR, RELB, CCDC74B, TOMM20, HRK, ZSCAN4, RPL18A, EEF1A1, SCLT1, WDR49, SPOP, B4GALT3, FGD5-AS1, TFF1, BCL6, PHACTR4, BTBD18, LPA, SYNE4, PDXDC2P-NPIPB14P, ATP6AP1L, SH3BGRL3, RND2, TAGLN,
KCNMB1, LEPROT, FABP6, CSNK1G1, HAUS4, MAGEA9, NPR2, RPS3A, DDR2, MAFB, SST, AGER, SFTA2, CWC25, NUPR1, CX3CR1, GUK1, RPS13, MRPS7, NANOS3, MAP3K13, LINC02880, H4C8, TMED6, LOC646626,
TIMM8B, GHRLOS, MXD3, CSF2, STX12, GNG12, KRT36, CMTM1, DUSP3, SPRY4, RBX1, TOMM34, AMBRA1, GOSR1, SGK1, LYN, TSTD1, DERL2, H2BC17, VPS26A, HMGN3, RSPH1, ZNF7, RASGRP2, SERF1A

Decreased expression (300):
H2AX, SLC16A5, UBC, LTO1, GPI, BRD8, DHRS3, JPT2, TTC17, EEIG1, POLG, PARP1, C1orf226, AHSA2P, NHERF1, SNAP47, PTPRE, NCSTN, ATG4B, GPRC5B, THOC3, RARS1, LARP6, STING1, NEU1,
B3GALT6, PPP1R35, LOC389906, PEBP1, SIGMAR1, HTATSF1, ATP6V0A1, FRAT2, GYS1, MRPS30, PSMD11, DHCR7, NEFL, FAF1, NIP7, LDHA, KPNB1, UCK2, DNAJA3, AIMP2, STK10, SULF2, TBC1D13, RRP36, SURF4,
DIAPH1, B3GALT4, MYOF, RSPH3, DDX27, GALNT14, RMI1, DDX47, BLVRA, PPWD1, ATP5F1B, LMCD1, CASP4, UFSP2, MYO19, PTRH2, EIF2B2, INTS9, METTL13, RCL1, ZNF195, CD59, PLAU, ATXN7L3B, ESRP2,
TRIM24, PFKM, GLG1, CEP68, PODXL, PDHA1, P4HB, NGEF, ARMCX6, NRDC, MRPL9, DNASE1L1, NICN1, PFKP, MCM7, LAMC1, SUSD6, HIBCH, GOLGB1, UIMC1, RNFT2, BLMH, PACS1, MYEOV, GCN1,
GPC4, BUD13, RFC4, TSEN34, PYGL, DUSP5, LOC388242, USP35, MRPS9, NUP62, PEX11B, EPB41L1, POLDIP2, SHC3, CDCA7L, PRKX, SPAG5, NPEPPS, CALM2, KRT19, MANEAL, LPIN1, ANXA11, LAD1, COA3,
HOXA4, RUNDC1, SLC45A3, SERPINB1, ARHGEF18, RFTN1, TTLL12, HEXB, AAR2, CDC6, ZFYVE26, MYADM, SQOR, GPATCH4, ALG1, PDLIM4, NOP16, PRKY, XPO6, ACAT2, TRPV1, TIPARP, FANCE, VPS28, LAMB3,
EIF4A3, MPRIP, PTDSS1, KDM1A, TFRC, XYLT2, WDR1, NMRAL2P, CTAGE9, IGFBP7, CERT1, SSRP1, DNMT3B, BYSL, EMG1, NR2F2, CTPS1, MESP1, SCRN1, SLC35C1, ASPHD2, RHBDF2, MED10, GALK2, HOXB6,
MLPH, ID1, HPS4, MTG1, EIF6, CRYM, EFTUD2, DSG2, NNMT, GUSB, ABCC5, GLA, PMEPA1, RPP25L, ABHD6, MRPL58, TAP1, NOD1, DDX1, ITGA6, KTN1, PAGR1, HEATR6, PIM3, FA2H,
VPS35, PHLDB3, TK1, TRADD, CDK5RAP2, C1orf56, PTPRK, GALNT6, EIPR1, NFKBIE, FHOD3, MRPL46, VPS37B, IVNS1ABP, RIGI, CLTC, ADPGK, NOTCH2, ARHGAP23, CSNK1D, TBL2, EIF3C, ZNF274, ABCF2, KALRN,
MRPL39, SPECC1L, DCTN2, SALL2, NOL3, IKBKB, ANG, RCCD1, MTHFD1, CSE1L, ADAM8, QSOX1, ATP1A1, ZW10, MCM3, FDFT1, ADRB2, SLC41A3, PRIM1, SMC1A, COPS5, EMC7, KHDRBS1, ACTG1, VASN,
CTAGE4, PLK2, COPB1, KIF4A, PEX11A, TFG, MARCKS, ADCY3, FANCG, CSRP2, CCT7, CKAP5, TRIM27, PSIP1, TM7SF2, PARD3B, KRABD3, CAMK2G, TMEM121, FDPS, NOA1, ARHGEF40, LDHB, PGM1, ATP6V0E2-AS1,
STARD7, ERCC5, ZNF165, LRIG1, BAG1, FSTL1, LBR, NDUFS2, SLC35F3, PPRC1, PLCXD1, PIGG, ATF4, CKAP4, XRCC6, ONECUT2, KRT10, CASP6, SYVN1, SLC27A1, SLC9A9, CCDC97, CRYBG1, ELAC2, HEXIM2

Study: GSE28166
Link: http://www.ncbi.nlm.nih.gov/geo/query/acc.cgi?acc=GSE28166
